Organism: Mus musculus
Source: Enrichr library SysMyo Muscle Gene Sets
Set type: genes differentially expressed in disease samples or models against controls
Resource: http://sys-myo.rhcloud.com/

Down-regulated or lower (147):
- Lxn (latexin)
- Usp1 (ubiquitin specific peptidase 1)
- Dab2 (disabled 2, mitogen-responsive phosphoprotein)
- Rnd3 (Rho family GTPase 3)
- Cd44 (CD44 antigen)
- Myl12b (myosin, light chain 12B, regulatory)
- Itpripl2 (inositol 1,4,5-triphosphate receptor interacting protein-like 2)
- Nefl (neurofilament, light polypeptide)
- Trim2 (tripartite motif-containing 2)
- Anxa4 (annexin A4)
- Tmpo (thymopoietin)
- Nrn1 (neuritin 1)
- Ptgs1 (prostaglandin-endoperoxide synthase 1)
- Parpbp (PARP1 binding protein)
- Slc1a3 (solute carrier family 1 (glial high affinity glutamate transporter), member 3)
- Prkar2b (protein kinase, cAMP dependent regulatory, type II beta)
- Rpa1 (replication protein A1)
- Cdk6 (cyclin dependent kinase 6)
- Sgce (sarcoglycan, epsilon)
- Cpe (carboxypeptidase E)
- Rem1 (rad and gem related GTP binding protein 1)
- Ccnd1 (cyclin D1)
- Epb41l3 (erythrocyte membrane protein band 4.1 like 3)
- Eme1 (essential meiotic structure-specific endonuclease 1)
- Meis2 (Meis homeobox 2)
- Tiam2 (T cell lymphoma invasion and metastasis 2)
- Tubb5 (tubulin, beta 5 class I)
- Lrrc40 (leucine rich repeat containing 40)
- Igfbp2 (insulin-like growth factor binding protein 2)
- Angpt1 (angiopoietin 1)
- Echs1 (enoyl Coenzyme A hydratase, short chain, 1, mitochondrial)
- Clmp (CXADR-like membrane protein)
- Ifitm1 (interferon induced transmembrane protein 1)
- Emilin2 (elastin microfibril interfacer 2)
- Twist2 (twist basic helix-loop-helix transcription factor 2)
- Sgo1 (shugoshin 1)
- Kif11 (kinesin family member 11)
- Sema3e (sema domain, immunoglobulin domain (Ig), short basic domain, secreted, (semaphorin) 3E)
- Gorab (golgin, RAB6-interacting)
- Klf7 (Kruppel-like transcription factor 7 (ubiquitous))
- Anxa1 (annexin A1)
- Wdhd1 (WD repeat and HMG-box DNA binding protein 1)
- Cited2 (Cbp/p300-interacting transactivator, with Glu/Asp-rich carboxy-terminal domain, 2)
- Emb (embigin)
- Aldh9a1 (aldehyde dehydrogenase 9, subfamily A1)
- Pmp22 (peripheral myelin protein 22)
- Unc119 (unc-119 lipid binding chaperone)
- Cpt1a (carnitine palmitoyltransferase 1a, liver)
- Mis18a (MIS18 kinetochore protein A)
- Eps8 (EGFR pathway substrate 8)
- BC023829
- Tafa5 (TAFA chemokine like family member 5)
- Gja1 (gap junction protein, alpha 1)
- Ca13 (carbonic anhydrase 13)
- Atp10d (ATPase, class V, type 10D)
- Ralb (Ras like proto-oncogene B)
- H3f3b (H3.3 histone B)
- Dynap (dynactin associated protein)
- Steap1 (six transmembrane epithelial antigen of the prostate 1)
- Hmgn3 (high mobility group nucleosomal binding domain 3)
- G6pdx (glucose-6-phosphate dehydrogenase X-linked)
- Ebf1 (early B cell factor 1)
- Zfhx4 (zinc finger homeodomain 4)
- Itprid2 (ITPR interacting domain containing 2)
- Pcolce (procollagen C-endopeptidase enhancer protein)
- Lpcat1 (lysophosphatidylcholine acyltransferase 1)
- Hat1 (histone aminotransferase 1)
- Dlx1 (distal-less homeobox 1)
- Abracl (ABRA C-terminal like)
- Cdc6 (cell division cycle 6)
- Gas1 (growth arrest specific 1)
- Twsg1 (twisted gastrulation BMP signaling modulator 1)
- Dut (deoxyuridine triphosphatase)
- Nfkbia (nuclear factor of kappa light polypeptide gene enhancer in B cells inhibitor, alpha)
- Ska2 (spindle and kinetochore associated complex subunit 2)
- Ccne2 (cyclin E2)
- Cxcl5 (C-X-C motif chemokine ligand 5)
- Lmnb1 (lamin B1)
- Ebf3 (early B cell factor 3)
- Hpgd (hydroxyprostaglandin dehydrogenase 15 (NAD))
- Cenpi (centromere protein I)
- Id2 (inhibitor of DNA binding 2)
- Ugdh (UDP-glucose dehydrogenase)
- Mex3b (mex3 RNA binding family member B)
- AIM1
- Fam111a (family with sequence similarity 111, member A)
- Lgals9 (lectin, galactose binding, soluble 9)
- Espl1 (extra spindle pole bodies 1, separase)
- Steap2 (six transmembrane epithelial antigen of prostate 2)
- Plk1 (polo like kinase 1)
- Wipf1 (WAS/WASL interacting protein family, member 1)
- Fosl1 (fos-like antigen 1)
- Id3 (inhibitor of DNA binding 3)
- Pwwp3a (PWWP domain containing 3A, DNA repair factor)
- Gpd2 (glycerol phosphate dehydrogenase 2, mitochondrial)
- Nid1 (nidogen 1)
- ADSS
- Gli3 (GLI-Kruppel family member GLI3)
- Myo5a (myosin VA)
- BC055324
- Gas2 (growth arrest specific 2)
- Cenpp (centromere protein P)
- Ncapg (non-SMC condensin I complex, subunit G)
- Ly6a (lymphocyte antigen 6 family member A)
- Ptgr3 (prostaglandin reductase 3)
- Mmd (monocyte to macrophage differentiation-associated)
- Spon2 (spondin 2, extracellular matrix protein)
- Timeless (timeless circadian clock 1)
- Lgr4 (leucine-rich repeat-containing G protein-coupled receptor 4)
- Arhgap11a (Rho GTPase activating protein 11A)
- Sulf2 (sulfatase 2)
- S100a10 (S100 calcium binding protein A10 (calpactin))
- Cd109 (CD109 antigen)
- Lasp1 (LIM and SH3 protein 1)
- Stmn2 (stathmin-like 2)
- Cd34 (CD34 antigen)
- Cdca3 (cell division cycle associated 3)
- Trim37 (tripartite motif-containing 37)
- Pcdh19 (protocadherin 19)
- Adgrl2 (adhesion G protein-coupled receptor L2)
- F3 (coagulation factor III, tissue factor)
- Mgst2 (microsomal glutathione S-transferase 2)
- Snai2 (snail family zinc finger 2)
- Il1rn (interleukin 1 receptor antagonist)
- Cadm4 (cell adhesion molecule 4)
- Gstm1 (glutathione S-transferase, mu 1)
- Ugcg (UDP-glucose ceramide glucosyltransferase)
- Dap (death-associated protein)
- Aurkb (aurora kinase B)
- Matn2 (matrilin 2)
- Id1 (inhibitor of DNA binding 1, HLH protein)
- Cenpn (centromere protein N)
- Col12a1 (collagen, type XII, alpha 1)
- Mthfd1l (methylenetetrahydrofolate dehydrogenase (NADP+ dependent) 1-like)
- Chst1 (carbohydrate sulfotransferase 1)
- Hmga2 (high mobility group AT-hook 2)
- Mapre2 (microtubule-associated protein, RP/EB family, member 2)
- Gas2l3 (growth arrest-specific 2 like 3)
- Zwilch (zwilch kinetochore protein)
- Peg3 (paternally expressed 3)
- Arsj (arylsulfatase J)
- Abcc4 (ATP-binding cassette, sub-family C member 4)
- Fmo1 (flavin containing monooxygenase 1)
- Fam20c (FAM20C, golgi associated secretory pathway kinase)
- Egr1 (early growth response 1)
- Kif4 (kinesin family member 4)
- Cdc25c (cell division cycle 25C)

Set: MGS1006 Murine C2C12 myotube 144h diff v 0h diff GSE16992
Study: GSE16992
